Gene list: Azacitidine
Species: Homo sapiens
Database: Enrichr library LINCS L1000 Chem Pert Consensus Sigs
Set type: genes differentially expressed after treatment with a drug or compound
Resource: https://maayanlab.cloud/sigcom-lincs/#/Download

Up-regulated or higher (233):
ISG20, ZPR1, BRD4, CTH, USP1, SLC38A1, DDX60, DUSP12, TSR1, TCEA1, NUP88, RASSF1, EXOSC8, PPIE, TIPIN, RSL1D1, GTPBP4, TAF1A, ARHGEF2, RCAN1, STC2, POLR3C, IMPA1, PEA15, RLF,
STAM, IFI44L, ODC1, SMG7, MICAL2, TMEM267, RSL24D1, ZBTB10, COLGALT2, DPH2, RRAS2, RIOX2, PUM3, ZNF140, JCHAIN, ATF6, MICALL1, RNF187, OGT, CEBPB, RNF10, IFI27, PARP2, TOX, RAPGEF2,
TNFRSF17, PNO1, SLC1A4, PFDN2, CIRBP, LAMP3, HERPUD1, FKBP11, RAD23A, KPNA4, IL6R, UCK2, MX1, GOT1, CEBPG, BYSL, RRP12, ZNHIT6, TP53, EIF5, ADSL, ZNF84, SLC7A1, SLC38A2, ARMCX2,
FEZ1, IFI6, RNF220, PCGF1, DDX21, EIF4EBP1, DNAJB2, GTPBP2, EIF1B, ZFAND1, CHAC1, PDGFA, CLC, RPS6KA2, RRP15, ZZZ3, EIF2S2, MAGEA3, DNAJA3, NSMAF, GCFC2, GCC1, MRM3, WAC, KCMF1,
ATF4, AHR, ZNF202, LRRC41, TES, LMO4, CXCL8, SQSTM1, HSPA13, HSPA9, SLC7A11, SLC1A5, PAWR, SCG5, ASS1, LARP6, IFRD1, RAE1, SMAD1, IL1A, CAPRIN2, ANK2, TTC4, RRN3, TTC17,
CBS, SLC3A2, INHBE, SLC25A32, PSAT1, ZNF593, PHGDH, RAD17, ECPAS, MTHFD2, PAK1IP1, NFE2L1, GNL3, POGK, WDR43, TXNRD1, STEAP1, SLAMF7, RRS1, INTS7, PER2, PPP1R15A, RHOH, ZNF410, CKAP4,
PCK2, BCAT1, ADPRM, MAK16, SPINK1, GDF15, HAX1, LCN2, DNTTIP2, OAS1, NAMPT, NOC3L, PSPH, ITCH, KRT14, ODR4, ZCCHC8, TIMM44, TSC22D3, ASNS, SLC7A5, POU2AF1, FOSL1, PTX3, TRMT13,
NAV3, LONP1, SORBS2, ELN, ORC5, CCDC59, FNTA, CEBPZ, GRB10, CCNB1IP1, RTCA, VEGFA, EIF1, ATF5, DDX10, NDUFAF4, CEMIP, MRPS35, INTS6, NOP16, NOP2, DDIT3, OAS2, PYCR1, KYNU,
YRDC, GADD45A, ZIC1, UPP1, NIP7, MAGEA6, S100P, XBP1, GPM6B, PMAIP1, TRIB3, GFPT1, NUPR1, AUTS2, AIMP2, ATP6V0A2, HSPBAP1, MOCOS, PPRC1, TMEM268, BTG3, UTP14A, PIEZO2, DDIT4, CASC3,
PPCDC, XPOT, MEOX2, SHMT2, RIOK3, ATF3, NUP58, TTC19

Down-regulated or lower (248):
ABAT, ABCG2, ABHD3, ACAT2, ACKR3, ACLY, ADAM9, ADCY9, AGR2, ALDH1A1, ALDOC, ANPEP, ANXA4, AOC1, APLP2, ARHGDIB, ARL6IP5, ASCL1, ASRGL1, ATP1B1, ATP1B3, B4GAT1, BDH1, BTG2, C1QL1,
CA12, CALD1, CAMK2N1, CARHSP1, CAT, CAV2, CCL5, CCN2, CCND3, CCNG1, CCNG2, CD46, CD9, CD93, CDC42EP4, CEACAM1, CEACAM5, CEACAM6, CETN2, CFI, CHST15, CKB, CLIC3, COL4A1, COX16,
COX6B1, CRIP2, CRYBG1, CRYZ, CTSC, CTSV, CXCR4, CYFIP1, CYP3A5, CYP51A1, DBI, DGAT1, DHCR24, DHCR7, DHFR, DHRS1, DNAJB1, DNASE1L1, DNM1, DPP4, EBP, EFEMP1, EFNA1, EIF4G1, EMP2,
EPCAM, ERG28, EZR, FABP1, FADS1, FADS2, FAM162A, FARP1, FASN, FBP1, FCER1G, FCGBP, FCGRT, FDFT1, FDPS, FGFBP1, FGFR3, FHOD3, FILIP1L, FUCA1, FXYD2, FZD5, GALNT11, GDE1, GGT1,
GINS2, GJA1, GLRX, GM2A, GNAI2, GPD1L, GPX3, GRN, HMG20B, HMGCR, HMGCS1, HPGD, HS3ST1, HSDL2, HSPA1A, HSPA6, HSPA8, HSPB1, HSPB8, HSPE1, ID2, IDH2, IDI1, IGFBP5, IMPA2,
INSIG1, IQCK, ITGAV, KCNJ16, KCTD12, KIF20A, KRT18, KRT19, KRT8, LAMA5, LAMB1, LBH, LGALS2, LGALS3BP, LGR4, LIG1, LIPA, LSS, LXN, LYZ, LZTFL1, MAF, MAN2B1, MARCKSL1, MATN2,
MGP, MGST3, MICALL2, MLEC, MLLT11, MSMO1, MTUS1, MYCBP, NHERF1, NIPSNAP1, NME4, NPC2, NR2F1, NSDHL, NT5DC2, NTS, OPN3, OSBPL10, P4HB, PCLAF, PCNA, PCP4, PCYOX1, PDIA4, PDZK1,
PEG10, PFKFB3, PLA2G2A, PLAAT4, PLOD2, PLS1, PON2, PRKAR2B, PSRC1, PTPRN2, QPRT, RAMP1, RASSF4, RBPMS, RGS2, RIN2, RNASET2, RNF128, RPS6KA1, RRM2, S100A10, S100A4, SC5D, SCARB1, SCD,
SCD5, SCP2, SDC2, SEMA3F, SERPINA1, SERPINB6, SERPINF1, SFRP1, SFXN3, SH3BGRL, SLC1A1, SLC25A1, SLC3A1, SLC46A3, SLCO4A1, SMARCA1, SMPDL3A, SNRNP25, SNX10, SORL1, SPARC, SPP1, SQLE, STC1, STMN1,
TBC1D9, TFF1, TGM2, TK1, TM4SF1, TM7SF2, TMEM135, TMEM14A, TMEM97, TMSB15A, TMT1A, TNFSF10, TOX3, TSPAN1, TSPAN12, TSPAN13, TSPAN6, TUBA1A, TYMS, UCP2, VAMP8, WWTR1, ZNF185
